Organism: Homo sapiens
Source: Enrichr library LINCS L1000 Chem Pert
Set type: genes differentially expressed after treatment with a drug or compound
Resource: https://clue.io/

Up-regulated or higher (49):
- AAK1 (AP2 associated kinase 1)
- ACAA2 (acetyl-CoA acyltransferase 2)
- ADH5 (alcohol dehydrogenase 5 (class III), chi polypeptide)
- AKAP8 (A-kinase anchoring protein 8)
- ALOX5AP (arachidonate 5-lipoxygenase activating protein)
- ARFIP1 (ARF interacting protein 1)
- ARID5B (AT-rich interaction domain 5B)
- ATP2B1 (ATPase plasma membrane Ca2+ transporting 1)
- ATP6V0E1 (ATPase H+ transporting V0 subunit e1)
- ATP6V1E1 (ATPase H+ transporting V1 subunit E1)
- BABAM2 (BRISC and BRCA1 A complex member 2)
- BCAP29 (B cell receptor associated protein 29)
- BTBD2 (BTB domain containing 2)
- C11orf71 (chromosome 11 open reading frame 71)
- CALM1 (calmodulin 1)
- CASP6 (caspase 6)
- CCDC59 (coiled-coil domain containing 59)
- CCNH (cyclin H)
- CDC14A (cell division cycle 14A)
- CDC14B (cell division cycle 14B)
- CHCHD7 (coiled-coil-helix-coiled-coil-helix domain containing 7)
- DHRS12 (dehydrogenase/reductase 12)
- EDDM3A (epididymal protein 3A)
- EMG1 (EMG1 N1-specific pseudouridine methyltransferase)
- ENPP1 (ectonucleotide pyrophosphatase/phosphodiesterase 1)
- ENTREP3 (endosomal transmembrane epsin interactor 3)
- ERBB3 (erb-b2 receptor tyrosine kinase 3)
- FUT9 (fucosyltransferase 9)
- GABBR2 (gamma-aminobutyric acid type B receptor subunit 2)
- GRIK1 (glutamate ionotropic receptor kainate type subunit 1)
- HTT (huntingtin)
- IGF2R (insulin like growth factor 2 receptor)
- IL13RA1 (interleukin 13 receptor subunit alpha 1)
- IL22RA1 (interleukin 22 receptor subunit alpha 1)
- JUN (Jun proto-oncogene, AP-1 transcription factor subunit)
- LGI1 (leucine rich glioma inactivated 1)
- LMO4 (LIM domain only 4)
- LPCAT4 (lysophosphatidylcholine acyltransferase 4)
- MAP3K12 (mitogen-activated protein kinase kinase kinase 12)
- PDGFRL (platelet derived growth factor receptor like)
- PLEKHH3 (pleckstrin homology, MyTH4 and FERM domain containing H3)
- PRCP (prolylcarboxypeptidase)
- RAB11FIP2 (RAB11 family interacting protein 2)
- RBMXL2 (RBMX like 2)
- SLC27A3 (solute carrier family 27 member 3)
- SMNDC1 (survival motor neuron domain containing 1)
- TBC1D15 (TBC1 domain family member 15)
- TRIM13 (tripartite motif containing 13)
- UBQLN2 (ubiquilin 2)

Down-regulated or lower (87):
ABCA5, ABCA6, ABI2, ADCY2, AK2, AKR1B1, AKTIP, ALX3, APOOL, ARHGAP28, ASPN, ATP5F1D, ATXN7L1, BECN1, BNC2, C1orf54, CARMIL1, CCDC81, CCKAR, CDO1, CFLAR, CHMP1B, CLCNKB, CLDN7, CLN5,
CMAS, COX7C, CPA2, CRBN, CXCL2, DPM3, ENSA, ETS2, FAM149B1, FDFT1, FGA, FOXG1, GAPDH, GM2A, HOMER2, ICE1, INHBE, IQCH, JAG1, KIF17, KNG1, LAMB4, LASP1, LHCGR, LRRC41,
MERTK, NPRL3, NR0B1, NR0B2, NUBP2, OPRM1, PHKG2, PIGF, PMAIP1, PPIB, PPID, PPP2R5D, PRPF18, PTK2B, PYY, RAC2, SH3BP5, SHTN1, SLC26A1, SNHG20, SPINK2, TAPBPL, TDRD3, TLE6, TMT1A,
UBXN2B, XBP1, XPNPEP2, ZNF783, ZNF79, ZNF862, ZNHIT2, ZNHIT6, ZSCAN12, ZSCAN16, ZYX, ZZEF1

Set: CPC006 OV7 6H-rho kinase inhibitor iii [rockout]-10.0
